Gene list: AD-07-US30_1uM
Species: Homo sapiens
Database: Harmonizome dataset NIBR DRUG-seq U2OS MoA Box Gene Expression Profiles
Description: Dose=1uM, Emodin, Casein Kinase II (CK2) Inhibitors targeting CSNK2A1, CSNK2A2, CSNK2B (Novartis, 3220)
Link: https://pubchem.ncbi.nlm.nih.gov/compound/3220
Set type: drug perturbation
Association: gene-drug perturbation associations by differential expression of gene following drug perturbation
Measurement: gene expression by RNA-seq

Decreased expression (1):
- COL27A1 (collagen type XXVII alpha 1 chain)
